# CRCGN015_MCF10A_48H:F10

Organism: Homo sapiens
Source: Harmonizome dataset Carcinogenome Chemical Perturbation Carcinogenicity Signatures
Set type: small molecule perturbation
Association: gene-small molecule perturbation associations by differential expression of gene following small molecule perturbation
Measurement: gene expression by L1000 assay

cyclohexylamine.hcl 101.47 um perturbation at 48 h in MCF10A (Carcinogenome)

Increased expression (62):
- ADO (2-aminoethanethiol dioxygenase)
- FPGS (folylpolyglutamate synthase)
- ZNF282 (zinc finger protein 282)
- CD151 (CD151 molecule (Raph blood group))
- NANOS3 (nanos C2HC-type zinc finger 3)
- ITGAL (integrin subunit alpha L)
- LAG3 (lymphocyte activating 3)
- INTS3 (integrator complex subunit 3)
- KCTD5 (potassium channel tetramerization domain containing 5)
- RHEB (Ras homolog, mTORC1 binding)
- SIRT3 (sirtuin 3)
- LAIR2 (leukocyte associated immunoglobulin like receptor 2)
- PSMB5 (proteasome 20S subunit beta 5)
- MED24 (mediator complex subunit 24)
- NUP133 (nucleoporin 133)
- MKS1 (MKS transition zone complex subunit 1)
- IL2RB (interleukin 2 receptor subunit beta)
- ADAM15 (ADAM metallopeptidase domain 15)
- EZH2 (enhancer of zeste 2 polycomb repressive complex 2 subunit)
- SLAMF1 (signaling lymphocytic activation molecule family member 1)
- OPA3 (outer mitochondrial membrane lipid metabolism regulator OPA3)
- ARF5 (ARF GTPase 5)
- LRRC31 (leucine rich repeat containing 31)
- DUSP14 (dual specificity phosphatase 14)
- STX1A (syntaxin 1A)
- KCTD7 (potassium channel tetramerization domain containing 7)
- HRAS (HRas proto-oncogene, GTPase)
- CH25H (cholesterol 25-hydroxylase)
- TMEM80 (transmembrane protein 80)
- SMTN (smoothelin)
- PPP2R1A (protein phosphatase 2 scaffold subunit Aalpha)
- CXCR3 (C-X-C motif chemokine receptor 3)
- MRC1 (mannose receptor C-type 1)
- MOGAT1 (monoacylglycerol O-acyltransferase 1)
- SIRPG (signal regulatory protein gamma)
- PLOD1 (procollagen-lysine,2-oxoglutarate 5-dioxygenase 1)
- USP18 (ubiquitin specific peptidase 18)
- FUZ (fuzzy planar cell polarity protein)
- CXCL13 (C-X-C motif chemokine ligand 13)
- PSMD3 (proteasome 26S subunit, non-ATPase 3)
- BRIX1 (biogenesis of ribosomes BRX1)
- NPTN (neuroplastin)
- GET1 (guided entry of tail-anchored proteins factor 1)
- PGGHG (protein-glucosylgalactosylhydroxylysine glucosidase)
- ITPKC (inositol-trisphosphate 3-kinase C)
- CLSTN3 (calsyntenin 3)
- GTF2E2 (general transcription factor IIE subunit 2)
- TTC38 (tetratricopeptide repeat domain 38)
- LRRC59 (leucine rich repeat containing 59)
- EIF1AY (eukaryotic translation initiation factor 1A Y-linked)
- DCAF6 (DDB1 and CUL4 associated factor 6)
- CCR5 (C-C motif chemokine receptor 5)
- EXOC2 (exocyst complex component 2)
- ECI2 (enoyl-CoA delta isomerase 2)
- CAPNS1 (calpain small subunit 1)
- CKAP5 (cytoskeleton associated protein 5)
- RAB3IL1 (RAB3A interacting protein like 1)
- HMGCS2 (3-hydroxy-3-methylglutaryl-CoA synthase 2)
- CAPRIN2 (caprin family member 2)
- RPS6KA4 (ribosomal protein S6 kinase A4)
- USP5 (ubiquitin specific peptidase 5)
- EVC (EvC ciliary complex subunit 1)

Decreased expression (42):
- PRPF4 (pre-mRNA splicing tri-snRNP complex factor PRPF4)
- S100A8 (S100 calcium binding protein A8)
- MT2A (metallothionein 2A)
- PCCB (propionyl-CoA carboxylase subunit beta)
- ANXA3 (annexin A3)
- SLC31A1 (solute carrier family 31 member 1)
- AP1G1 (adaptor related protein complex 1 subunit gamma 1)
- YME1L1 (YME1 like 1 ATPase)
- MT1X (metallothionein 1X)
- MSMO1 (methylsterol monooxygenase 1)
- MACO1 (macoilin 1)
- CSF3R (colony stimulating factor 3 receptor)
- RPN1 (ribophorin I)
- EBAG9 (estrogen receptor binding site associated antigen 9)
- CCNH (cyclin H)
- MXD1 (MAX dimerization protein 1)
- POLE3 (DNA polymerase epsilon 3, accessory subunit)
- HSPA1A (heat shock protein family A (Hsp70) member 1A)
- MCFD2 (multiple coagulation factor deficiency 2, ER cargo receptor complex subunit)
- BSPRY (B-box and SPRY domain containing)
- PEX13 (peroxisomal biogenesis factor 13)
- DUSP6 (dual specificity phosphatase 6)
- VPS33B (VPS33B late endosome and lysosome associated)
- PTPN3 (protein tyrosine phosphatase non-receptor type 3)
- PDZD8 (PDZ domain containing 8)
- AGL (amylo-alpha-1,6-glucosidase and 4-alpha-glucanotransferase)
- NUDT9 (nudix hydrolase 9)
- PSMD5 (proteasome 26S subunit, non-ATPase 5)
- TSTD2 (thiosulfate sulfurtransferase like domain containing 2)
- PF4 (platelet factor 4)
- ALAD (aminolevulinate dehydratase)
- RNF139 (ring finger protein 139)
- SMNDC1 (survival motor neuron domain containing 1)
- MTFR1 (mitochondrial fission regulator 1)
- AK8 (adenylate kinase 8)
- NINJ1 (ninjurin 1)
- KIFBP (kinesin family binding protein)
- GMPS (guanosine monophosphate synthase)
- RAB21 (RAB21, member RAS oncogene family)
- CD24 (CD24 molecule)
- ADGRG6 (adhesion G protein-coupled receptor G6)
- SURF2 (surfeit 2)
